Gene set: LJP006 MCF10A 3H-AS-605240-0.37
Species: Homo sapiens
Database: Enrichr library LINCS L1000 Chem Pert
Set type: genes differentially expressed after treatment with a drug or compound
Resource: https://clue.io/

Up-regulated or higher (44):
- ABHD4 (abhydrolase domain containing 4, N-acyl phospholipase B)
- ADGRG2 (adhesion G protein-coupled receptor G2)
- BEX1 (brain expressed X-linked 1)
- C3 (complement C3)
- CHGB (chromogranin B)
- COL15A1 (collagen type XV alpha 1 chain)
- CPE (carboxypeptidase E)
- CRYAB (crystallin alpha B)
- CXCL12 (C-X-C motif chemokine ligand 12)
- CYP26B1 (cytochrome P450 family 26 subfamily B member 1)
- DEFB1 (defensin beta 1)
- DSP (desmoplakin)
- ENPP2 (ectonucleotide pyrophosphatase/phosphodiesterase 2)
- GABBR2 (gamma-aminobutyric acid type B receptor subunit 2)
- HSPB8 (heat shock protein family B (small) member 8)
- ID2 (inhibitor of DNA binding 2)
- IL1R2 (interleukin 1 receptor type 2)
- ITM2A (integral membrane protein 2A)
- KAT6B (lysine acetyltransferase 6B)
- KCNJ16 (potassium inwardly rectifying channel subfamily J member 16)
- KRT5 (keratin 5)
- MTSS1 (MTSS I-BAR domain containing 1)
- NEFL (neurofilament light chain)
- NEFM (neurofilament medium chain)
- NMNAT2 (nicotinamide nucleotide adenylyltransferase 2)
- OLFM1 (olfactomedin 1)
- PAX6 (paired box 6)
- PER3 (period circadian regulator 3)
- PLPP1 (phospholipid phosphatase 1)
- RCAN2 (regulator of calcineurin 2)
- RGS1 (regulator of G protein signaling 1)
- RGS4 (regulator of G protein signaling 4)
- RPS4Y1 (ribosomal protein S4 Y-linked 1)
- SCG2 (secretogranin II)
- SLC17A7 (solute carrier family 17 member 7)
- SLC26A2 (solute carrier family 26 member 2)
- SNAP25 (synaptosome associated protein 25)
- SPINK5 (serine peptidase inhibitor Kazal type 5)
- STMN2 (stathmin 2)
- SV2B (synaptic vesicle glycoprotein 2B)
- TCTN1 (tectonic family member 1)
- TSC22D3 (TSC22 domain family member 3)
- TXNIP (thioredoxin interacting protein)
- VSNL1 (visinin like 1)

Down-regulated or lower (76):
- ACP5 (acid phosphatase 5, tartrate resistant)
- ACTN1 (actinin alpha 1)
- ADORA2B (adenosine A2b receptor)
- ALAS2 (5'-aminolevulinate synthase 2)
- ALDH1A2 (aldehyde dehydrogenase 1 family member A2)
- ANXA3 (annexin A3)
- ARHGEF2 (Rho/Rac guanine nucleotide exchange factor 2)
- ARL4C (ARF like GTPase 4C)
- CA12 (carbonic anhydrase 12)
- CCL20 (C-C motif chemokine ligand 20)
- CCN1 (cellular communication network factor 1)
- CCNB2 (cyclin B2)
- CD9 (CD9 molecule)
- COL9A3 (collagen type IX alpha 3 chain)
- CSGALNACT1 (chondroitin sulfate N-acetylgalactosaminyltransferase 1)
- CYP4B1 (cytochrome P450 family 4 subfamily B member 1)
- DUSP14 (dual specificity phosphatase 14)
- DUSP4 (dual specificity phosphatase 4)
- DUSP5 (dual specificity phosphatase 5)
- DUSP6 (dual specificity phosphatase 6)
- EGR1 (early growth response 1)
- EGR3 (early growth response 3)
- EPCAM (epithelial cell adhesion molecule)
- EPHA2 (EPH receptor A2)
- ETV1 (ETS variant transcription factor 1)
- F3 (coagulation factor III, tissue factor)
- FJX1 (four-jointed box kinase 1)
- FOSL1 (FOS like 1, AP-1 transcription factor subunit)
- GDF15 (growth differentiation factor 15)
- GSAP (gamma-secretase activating protein)
- HBEGF (heparin binding EGF like growth factor)
- HES1 (hes family bHLH transcription factor 1)
- HMGA2 (high mobility group AT-hook 2)
- IER2 (immediate early response 2)
- IER3 (immediate early response 3)
- IGHM (immunoglobulin heavy constant mu)
- IL7R (interleukin 7 receptor)
- JCHAIN (joining chain of multimeric IgA and IgM)
- LCK (LCK proto-oncogene, Src family tyrosine kinase)
- LDLR (low density lipoprotein receptor)
- LEF1 (lymphoid enhancer binding factor 1)
- LIF (LIF interleukin 6 family cytokine)
- LRIG1 (leucine rich repeats and immunoglobulin like domains 1)
- LYZ (lysozyme)
- MAFF (MAF bZIP transcription factor F)
- MME (membrane metalloendopeptidase)
- MSLN (mesothelin)
- MYC (MYC proto-oncogene, bHLH transcription factor)
- NQO1 (NAD(P)H quinone dehydrogenase 1)
- NT5E (5'-nucleotidase ecto)
- PDGFA (platelet derived growth factor subunit A)
- PFKFB3 (6-phosphofructo-2-kinase/fructose-2,6-biphosphatase 3)
- PHLDA1 (pleckstrin homology like domain family A member 1)
- PHLDA2 (pleckstrin homology like domain family A member 2)
- PLAT (plasminogen activator, tissue type)
- RAB31 (RAB31, member RAS oncogene family)
- RGCC (regulator of cell cycle)
- SATB1 (SATB homeobox 1)
- SFRP1 (secreted frizzled related protein 1)
- SINHCAF (SIN3-HDAC complex associated factor)
- SLCO4A1 (solute carrier organic anion transporter family member 4A1)
- SORL1 (sortilin related receptor 1)
- SPRY2 (sprouty RTK signaling antagonist 2)
- SPRY4 (sprouty RTK signaling antagonist 4)
- ST6GAL1 (ST6 beta-galactoside alpha-2,6-sialyltransferase 1)
- STX1A (syntaxin 1A)
- TACSTD2 (tumor associated calcium signal transducer 2)
- TCIM (transcriptional and immune response regulator)
- TFF1 (trefoil factor 1)
- TGFBR2 (transforming growth factor beta receptor 2)
- TM4SF1 (transmembrane 4 L six family member 1)
- TMC5 (transmembrane channel like 5)
- TMEM158 (transmembrane protein 158)
- TRIB2 (tribbles pseudokinase 2)
- VAMP8 (vesicle associated membrane protein 8)
- ZFP36L1 (ZFP36 like 1 zinc finger CCCH-type)
